CREB1 DN MOUSE GSE17478 CREEDSID GENE 2199 DOWN
Mus musculus (genes given as human orthologs), ChEA3 benchmark signatures

Content: genes that go down after a single transcription factor is knocked out, knocked down or overexpressed (GEO study)

Genes (158):
AARSD1, ACOX2, ACSM1, AFP, AGR3, AHSP, ALDH1L2, ALDH3A1, ANGPTL1, ANGPTL4, ANKRD23, ARG2, ATF5, B3GALNT1, BAIAP2L1, BLVRB, BNC1, BST1, C4B, CALCB, CCL11, CCL8, CCN3, CCR1, CD177,
CD300LF, CDKN1A, CELA1, CFP, CHPF, CLDN10, CLEC12B, CLEC4D, CLEC4E, CORO2A, CRIPTO, CSF3R, CTHRC1, CTSK, CXCL17, DANCR, DDX3Y, DGCR2, DLL1, DNER, DOK4, EPS8L1, F13A1, FAM199X, FBP1,
FENDRR, FGGY, FXYD6, GCH1, GCLC, GDPD2, GDPD3, GPX2, GSS, GSTA1, GSTA2, GYPA, H2BC4, H3C2, H4C1, H4C3, HACD1, HPCAL4, HPX, HSPA1B, HSPH1, IGHG1, IGSF6, IL1B, IL1R2,
ISG20, ITGA7, ITGBL1, ITIH2, JAK3, KCNE2, KDM5D, KIFC3, KLF10, KRTAP17-1, LACC1, LCN2, LGALS2, LGALS4, LOX, LRFN4, LTBP2, LYPD6B, MAFF, MAP3K6, MAP3K8, MEST, MMP8, MORN5, MT2A,
MUC16, MYBPC3, MYL2, NFE2, NFIL3, NKX2-2, NPR3, NQO1, NUPR1, ORM1, ORM2, PCYT2, PDE9A, PENK, PGD, PLA1A, PPBP, PRG4, PRKG2, PRMT8, PRRG3, PRSS22, PTGR1, PTRH1, RAMP3,
RBP7, REEP6, RGS11, RGS9, RHPN2, RSAD2, S100A8, S100A9, SAA3P, SDF2L1, SEMA7A, SLC15A2, SLC16A6, SLC6A15, SLC6A4, SMIM3, SNORD104, SNRNP25, TALDO1, TIMP1, TLE2, TLE6, TMEM132A, TMOD4, TRIM10,
TRIM17, TSPAN11, UBA5, UCHL1, UTY, VEGFC, WFDC1, WFDC12
